Gene set: Esomeprazole
Species: Homo sapiens
Database: Enrichr library LINCS L1000 Chem Pert Consensus Sigs
Set type: genes differentially expressed after treatment with a drug or compound
Resource: https://maayanlab.cloud/sigcom-lincs/#/Download

Up-regulated or higher (247):
A2M, ADGRL3, ADI1, AGT, AK4, ALDH3A1, ALDH4A1, ANP32E, ANXA4, ASCL1, ASNS, ASRGL1, ATP1A2, ATP1B2, BAG2, BCHE, BEX1, BID, BPHL, BST2, BTG2, CA9, CALB1, CAMKK2, CANT1,
CAP2, CAPRIN2, CARD10, CASP1, CASP2, CAST, CCT2, CD302, CDC20, CDC25B, CDK6, CHODL, CLNS1A, CMTM6, CNN1, COG2, COMMD8, COPS7A, CREB1, CRK, CSPG5, CXCL8, CYBA, CYP3A5, DACH1,
DDX21, DDX3Y, DES, DHDDS, DHRS2, DIRAS3, DLD, DSP, EIF1AY, EMC6, ENC1, ERP29, F12, F3, FAM169A, FASTKD5, FCGR3B, FECH, FERMT1, FGFR3, FGFR4, FOSL2, FXN, FXYD3, G3BP1,
GALNT6, GMDS, GNG10, GNL3, GNLY, GPX1, GPX2, GSTT1, GTPBP8, HBEGF, HEBP1, HMGN1, HNMT, HOPX, HOXA11, HS3ST1, IDH2, IFI6, IGFBP5, IL1RN, INPP4A, ITM2C, JMJD6, KANK1, KAT2B,
KCNJ15, KDM5D, KIAA0753, KIF20A, KRAS, KRT13, KRT15, KRT19, KRT20, KRT5, KRT8, LARS2, LCN2, LGALS4, LIPG, LMNB1, LSM1, LSM7, LTBP1, LYN, LYPD1, LYPLA1, LYZ, MATN2, MB,
MCL1, MDK, ME2, MFHAS1, MME, MMP7, MOXD1, MRPL16, MRPS2, MRPS30, MT1M, MT3, MTCL1, MTERF3, MYL1, NBEAL2, NCAM1, NKG7, NKX3-1, NLGN1, NOP16, NR1D2, NRIP1, NT5E, NUDCD3,
OLFM4, PAGE4, PAK1, PAK1IP1, PCLAF, PCP4, PCSK1N, PDZD8, PEG3, PID1, PIK3R1, PIN1, PLAC8, PLCB1, PLEKHJ1, PLGRKT, PLLP, PLN, PLS1, PMP2, PPBP, PPIF, PPM1H, PRF1, PRKAR2B,
PRR7, PSCA, PTPRD, PTPRN2, PTX3, PYROXD1, RAB13, RAB20, RAMP1, RCN1, REG1A, RFK, RIPK2, RLN1, RPIA, RPS4Y1, RSL24D1, RTN2, S100A13, S100A14, S100A2, S100A8, S100P, SCG5, SCRG1,
SEL1L3, SELENOP, SEMA4C, SERPINA1, SERPINB1, SERPINB2, SERPINB5, SERPINB6, SLC25A11, SLC4A1, SLC4A4, SLC7A1, SMTN, SNRPD1, SPART, SPINK1, SRPRB, STAT1, STX18, SULT1C2, SYNM, TCF21, TCN1, TEX10, TFF3,
TGFA, THAP12, TIMM17B, TMED2, TMEM100, TMEM14A, TRIM22, TSPAN12, TSPAN8, TUBB2A, TXNDC9, UBE2E1, UBE2S, UBE3C, USP22, VWA8, WDR7, XPO7, ZIC1, ZNF516, ZNF593, ZSCAN18

Down-regulated or lower (243):
ABCC1, ABCG1, ACKR1, ACOT9, ADGRF5, AEBP1, ALOX15B, AQP1, ARHGAP17, ARHGAP29, ARMCX6, ATP1B3, ATP6V0C, ATP6V0D1, ATP6V1D, ATP9A, AUTS2, BANK1, BATF, BGN, BIRC3, BTBD3, C2CD5, CALML5, CARHSP1,
CBX1, CCL21, CCR7, CD200, CD36, CD44, CDH11, CDH5, CDKN1C, CDKN2C, CELSR1, CHD9, CHIT1, CHMP2A, CHN1, CITED2, CLDN3, CLIC4, CLIC5, CLU, CNOT4, COL10A1, COL15A1, COL5A2, COL6A1,
COL6A3, COLEC11, COMP, CRISP3, CSGALNACT1, CSNK2B, CST1, CST4, CST6, CTNND1, CTSA, CUL4B, CXCL13, CXCL14, CYP26A1, DDX3X, DEGS1, DGAT1, DHCR24, DLX2, DUSP1, EGFL6, EGFL7, EIF2S3, ELMO1,
ENG, ENPP1, ENPP2, EPAS1, EPB41L3, ERG, F2RL1, FBLN5, FDX1, FGB, FGF13, FMOD, FRZB, FXYD1, FXYD5, GABRE, GAL, GALC, GALNT12, GALNT2, GAS7, GLA, GNAI1, GNAS, GNG12,
GPI, GPNMB, GRN, GSN, GUSB, HCFC1R1, HEATR1, HK2, HLA-DQB2, HOXB7, HOXC6, HSPA2, HSPA6, HSPG2, HTATIP2, ICOS, IGF2BP3, IGFBP4, IGSF3, IKZF1, IRS2, ISYNA1, ITFG1, ITM2A, JAM3,
KDM6A, KDR, KIF1B, KLF4, KLK5, LAPTM4B, LDOC1, LRP2, LRRC15, LTBP2, MAGEA4, MALL, MAP3K5, MAP7, MARCO, MCOLN1, MEF2C, MEIS1, MGRN1, MICAL2, MSLN, MTUS1, NADK, NETO2, NFATC3,
NID2, NLRP2, NNMT, NPTX2, NR0B1, NTAN1, NTS, NVL, OLFML2A, OPN3, PACSIN2, PATJ, PCNA, PCOLCE, PDGFRL, PELI1, PERP, PGAM1, PIP, PLA2G4C, PLAAT3, PLCXD1, PLPP2, PLXNB2, POLR2I,
PON3, PPL, PPP2R3C, PRDX1, PSMD10, PTBP2, RAB8A, RAPGEF5, RASIP1, RGS1, RGS4, RGS5, RHOF, RPS6KA5, RUFY3, SASH1, SCARB2, SCGB1D2, SCGB2A2, SERPING1, SFRP1, SFTPA2, SGK1, SHTN1, SLC1A1,
SLC27A2, SLC31A2, SLC35E2B, SLCO3A1, SLCO4A1, SLPI, SMC1A, SNED1, SNX13, SORBS3, SRD5A1, ST6GALNAC5, STC2, STUB1, STXBP1, SYNPO, TALDO1, TARBP1, TCF4, TDO2, TFAP2C, THBS3, THY1, TIE1, TIMP2,
TLK2, TM4SF1, TMSB15A, TNFSF10, TPD52L1, TSC2, TSPAN4, TUBA1A, TUBB6, TWIST1, UBE4A, UCHL1, UFC1, USP9X, VNN1, VPS28, VWF, WNT5A
